Organism: Homo sapiens
Source: Harmonizome dataset LINCS L1000 CMAP CRISPR Knockout Consensus Signatures
Set type: gene perturbation
Association: gene-gene associations by differential expression of gene A following perturbation of gene B
Measurement: gene expression by L1000 assay

Increased expression (250):
XPO7 SFRP1 ADO TFF1 FIS1 KLK11 KLK10 KIAA0930 PDZK1IP1 SRC TCN1 TRIB2 GAS1 FHOD3 MBL2 S100A12 EIF4G3 CELSR2 ACADVL PTGER4 PLXNA1 JAK1 ARID1A ZFP36L2 GREB1
MICAL1 PABPC4 BCAT2 NKG7 COL16A1 AP3D1 AMOTL2 CDC42EP3 CXCL1 VCL EPS8L1 TACSTD2 PALLD IPO13 PLXNB2 AGRN SLC7A1 TNS1 PDZRN3 PILRB PLAT DUSP7 SEMA3C GATA6 CTBP2
PFKM SIRPA EHD3 COL4A5 NCOA3 SETBP1 PDGFRL TGM1 TNFRSF10B MBOAT7 TUG1 KLK6 CRISP3 PIM1 LOXL1 MPRIP MYRF SNCA LSS EIF6 TGM2 FRMD4B SERPINB4 TLE4 XIC
PEG10 NCOR1 ZNF185 STK38 IRS1 CRABP2 FARP1 PAN2 COL4A6 DNMT1 JMJD6 SYNE3 INSR PXDN ZSWIM8 SPRR3 COL9A2 INPPL1 ZBTB7A PNMA8A GOLGA8A AHNAK DVL3 RNF167 STC1
TACC2 TJP2 ENTPD4 IRF9 PKD2 NBEAL2 FAM50A SNRNP70 HNRNPAB TRIP10 SIK1 SRRT LONP1 PBX3 MUC5B CDV3 PTPRE ZC3H12A ATP2A2 RTN2 VLDLR S100A8 TXLNA RHCG DIPK1A
HIP1R NOTCH2 CDC20 TYMP NASP WBP2 BAZ2A LCN2 SLC39A6 SUPT16H GLG1 COPG1 TRRAP MARCHF8 FNDC3B CTPS1 EEF1A2 NELL1 PLXNB1 SERPINB3 SERPINB2 SETD5 ACIN1 CLIC3 MED13
TAOK3 ITSN2 AREL1 CKM MLXIP PIEZO1 BRD4 RAB5B ECPAS MSL1 ERBB2 FMO1 ZBED2 NT5E YLPM1 CDC42BPB PNPLA6 RNPEP DUSP5 NAV2 EPHA2 MEIS2 MITF HCK MPDZ
DDX3X MYOF PHF1 SLF2 ZYX PITRM1 SMC1A ADCY1 SEC14L1 PPL CDH1 NEO1 MLPH WDR26 TTN EEF2 BHLHE41 CLIP2 ZNF146 SMG7 MYH10 TNK2 RRBP1 HNRNPA1 PYCARD
UPF1 TRIM29 NR5A1 WNK1 DHCR24 LAMB1 WDR6 ACTN4 FBP1 ZCCHC14 ZNF331 TRIP6 PTN PSCA SPG11 IMPDH2 CDK5RAP3 CAPN3 HNRNPM QPCT ANXA3 S100A9 TSLIG3A GYS1 TST
AKT3 MAP2K2 SVIL MCM3AP ALDH3B1 NPIPA1 PKD1P1 SLC7A8 KMT5B ANKRD11 BICC1 SMAD7 SDC1 ALDOB FOSL2 ZNF512B HNRNPA2B1 MYH9 MACF1 PRKCA ADGRL2 ZFP36 RNPS1 CTDNEP1 PRRC2B

Decreased expression (250):
HSPB1 HERPUD1 SSBP2 HS2ST1 CD52 SCRG1 CHI3L2 DNAJA3 MT1X MT1M FBXO11 NNMT CLEC2B MT1F TSC22D1 S100B HOPX ID3 MT1G CD59 GPM6B MT1H GAP43 FABP5 CNR1
SLC26A3 SPARCL1 ITM2A PLIN2 METRN GUSBP3 CPA3 TFPI MT1E H2AC8 SNX10 RBM3 SYBU LMO3 MGP NDP LCP1 CLU RPA3 LSM5 NRN1 DSTN MT1HL1 ABCA8 AQP4
TMT1A JCHAIN PLP1 SPRED2 PMP2 BAALC GGH CHI3L1 TSPAN6 TSPAN13 PAQR3 SELENOF CYTL1 PPP2R3C SLC39A8 SAMSN1 IFITM1 COMMD10 EFHC2 VSIG4 EVI2A MBIP TSPAN7 PLA2G2A MLF1
SELENOW TMEM100 RGS1 SAP30 LIMS1 FABP7 NDUFS4 FGFR1 ADH5 NPTX2 CXCL13 TFDP2 PSMA6 CCND1 FABP1 PPP1R2 KRT10 PEX2 GTF2H5 ITGAE SKP1 ABCD3 TMEM126B LYRM4 DKK1
WIF1 EIF5 CSRP3 ACOT13 FRZB TSPAN31 SKAP2 MRPL42 ADK SPTSSA ERAP1 MRPL13 CLCA1 METTL5 MT2A TXNDC9 GMFG RUBCNL TMSB15A MSR1 IMPA1 ARHGAP29 FASTKD3 IKBKE CD163
DMD EAPP CHEK2 CD99 CAPZA2 VAMP5 RELN PON3 CNIH1 CCNC SELENOP PLEKHF2 CDKN2C RWDD1 SLC26A2 EFNA1 RNASE6 HOXB7 PRSS21 CGRRF1 GSTO1 PRDX4 MAT2B ARHGAP15 SFTPC
KRT20 TAC1 EIF5A MRPS18B CDC42 CEMIP LYVE1 DCHS1 LSM3 ARID4A ASF1A GPM6A LPAR6 SFTPD ZNF226 SNRPG DCK NDUFB6 PLK1 MOCS2 ZG16 HPRT1 MRPS33 TMEM14B H2AC25
MS4A12 GMFB FOLR1 TAGLN2 PNO1 COX7A2 ERGIC3 EDN3 GAL ABHD3 MED28 RSL24D1 ELOC PCNA PRKAR2B SRP9 FGF13 IQGAP2 SLC35A3 GEMIN2 CDO1 SKIC8 C8orf33 PCSK1 TPRKB
GFAP HEY1 CP CNN3 AKAP7 PLEKHB1 ZNHIT3 TPD52L1 MAD2L1 SPINK2 MEN1 TDP2 H2BC5 GPR65 HSDL2 ARB2A TMEM70 CACNA1A RPP40 MS4A1 LTF UXT DGUOK GRIA2 CAMK2N1
TMEM50B NIPSNAP2 CD69 DLEU1 LAGE3 DMAC2L UGP2 IER3IP1 KYAT3 LARS1 TBCA IL13RA2 C1S SLC30A10 HINT1 COX11 KLRB1 SGCB BMP4 SNRPB2 COMT ERBIN TTC1 PLPP1 ID1

Gene set: BTLA
B and T lymphocyte associated. This gene encodes a member of the immunoglobulin superfamily. The encoded protein contains a single immunoglobulin (Ig) domain and is a receptor that relays inhibitory signals to suppress the immune response. Alternative splicing results in multiple transcript variants. Polymorphisms in this gene have been associated with an increased risk of rheumatoid arthritis. [provided by RefSeq, Aug 2011] (NCBI Entrez Gene Database, 151888)
Link: https://ncbi.nlm.nih.gov/gene/151888
